Set: 14d HYZ
Species: Rattus norvegicus
Database: Enrichr library TG GATES 2020
Set type: genes differentially expressed in rat or human cells and tissues after a compound
Resource: https://toxico.nibiohn.go.jp/english/

Genes (191):
Gclm, Ccnb1, Cldn10, LOC290071, Fasn, Lox, Cyp4a8, Fbxo33, Gstt3, Cd14, Sgpl1, Fdft1, Vnn1, Pklr, Mgst2, Cryl1, Aldh1a7, Ca3, G0s2, Nr1i3, LOC100911506, Meox2, Cndp2, Casp4, Armc9,
Ces1d, Gadd45a, Wipi1, Gstm3, Tstd3, Hpse, Tcn2, LOC134484068, Otub2, Prtg, Cyp51, Acsl3, H6pd, Slc44a1, Slc35e3, Stbd1, Trim36, Rrs1-ps9, Abhd2, Adgrv1, Tgm1, Ephx1, Rell1, Rora, Prodh1,
Sqle, Bcl3, Elovl2, Plaat3, Epcam, Acat2, Bkgd, Cers6, Ifit3, Il33, Kif26b, Ghdc, Nnmt, Klf6, Cyp3a23-3a1, Zdhhc2, Tex2, Lpl, Abca8, Hmgcr, Abcb1a, Fabp2, ALDR5, Nat8, Raph1,
Rhbdf2, Ugt2b34, Mnd1, Enc1, Racgap1, Mbp, Abcc3, Tsku, Cyfip2, Ifitm3, Cpt1a, Poteml2, Msmo1, Sri, GM14744, Bco1, Alcam, Msra, Psma7, Slc16a10, Epb41l5, Ugt2b34l1, Gsta3, Hmgcs1, Mme,
Nfia, Cd276, Chodl, Stac3, Adgrg2, Ca2, Gstm4, St6galnac4, Cxcl9, Akr1c3, Acsf2, Tsx, Aqp11, Serpina7, Glyatl2, Irs3, Acsl5, Klrg1, Adora2b, Apol7a, Snx10, Slc6a9, Eml4, Msh3, Sema3c,
Alas1, Entpd5, Mpg, Acin1, Ap1s2, Por, Hsd17b6, Ndc1, Gsr, Scd, Akr7a3, Tmem97, Tfrc, LOC684841, Slc3a2, Mtmr7, Tsc22d1, Cyp1a1, Akap9, Xiap, Sbspon, Smoc1, Manba, Aldh1a1, Inhbc,
NAT8F6, LOC100911030, LOC100910424, Slco1a4, Nipal2, Ugt2a1, Abhd3, Nupr1, RGD1559600, Nceh1, Agxt, Cyp3a9, Gbp7, Mybl1, Ptprm, Idi1, Aldh1l2, Tspyl4, Lbp, Mmgt1, Cyp8b1, Anxa7, Vav2, Ugt2b1, Fcgr3a,
Arpp19, Gbp2, App, Gna14, Dhfr, Hsd17b7, Dab1, Slco1a6, Plvap, Cyp3a2, Gsta4, Retreg1, Fabp5, Polr3g, Fbxo27, Egln3
